Set: Oxiracetam
Species: Homo sapiens
Database: Enrichr library LINCS L1000 Chem Pert Consensus Sigs
Set type: genes differentially expressed after treatment with a drug or compound
Resource: https://maayanlab.cloud/sigcom-lincs/#/Download

Up-regulated or higher (244):
ABCA8, ABHD17A, ADIRF, AKR7A2, AKR7A3, ALDH8A1, AMOTL2, ANXA6, AOC1, AQP3, ARHGAP29, ARHGDIB, ARPC5L, ASF1B, ATF5, ATP1A2, BAMBI, BARD1, BRCA1, BST2, C7, CALML3, CALML5, CANT1, CAVIN1,
CCN1, CCND2, CCND3, CCNE2, CCNF, CD36, CDC20, CDC25A, CDC45, CDC7, CDCA8, CELF2, CENPU, CHCHD7, CLU, COL3A1, COLEC11, CRCT1, CRK, CSRP1, CX3CR1, CXCL12, CXCL14, CYB5A, DCN,
DDX60, DHFR, DHRS2, DIRAS3, DKK3, DLC1, DMD, DNAJA3, DSG1, DTL, DUSP6, DUSP7, EBNA1BP2, ECM1, EDNRA, EIF1AX, EIF5A, ENC1, ENG, F2R, FAM107A, FANCI, FBP1, FCN3, FERMT1,
FGFR4, FLG, G0S2, GATM, GINS1, GINS2, GLDC, GMFG, GNG5, GPM6B, GPSM2, GSPT2, GSTM3, GTSE1, HAL, HAUS3, HBB, HBD, HEATR1, HELLS, HERC5, HILPDA, HOPX, HSDL2, ICAM2,
IDH2, IER2, IER3, IFI27, IFI44, IFI44L, IFI6, IFIT1, IFIT3, IGF1, IGFBP3, IGFBP4, IRF7, ISG15, IVL, JAM3, JRKL, KCNE4, KIF18B, KLK10, KLK5, KLK6, KLK7, KLK8, KRT1,
KRT10, KRT14, KRT2, KRT5, KRT6A, KRT6B, LAMP5, LAS1L, LCAT, LIG1, LPL, LRRC17, LSM5, LST1, LY6E, MAOB, MCM4, MCM5, MKI67, MSLN, MSN, MT1E, MT1F, MT1G, MT1H,
MT1HL1, MT1M, MT1X, MT2A, MX1, MX2, MYBL1, MYCBP, NFIB, NID1, NID2, NR2F2, NUP93, NUSAP1, OLFML3, PCLAF, PDLIM2, PDZD2, PEG3, PKIA, PLBD1, PLK1, PNP, POLE2, PPARD,
PPBP, PPIF, PPIH, PPP1R3C, PRR11, PSMB10, PTBP1, PTX3, PUDP, QKI, RAD51, RANBP6, RASIP1, RBP1, RBPMS, RFTN1, RFWD3, RNASE1, RPL26L1, RRM2, S100A2, S100A7, S100A8, S100A9, SCG5,
SCGB2A2, SELENOW, SERPINB2, SERPINB5, SFN, SHCBP1, SIVA1, SLC35D1, SLC4A4, SMC1A, SORBS3, SP110, SPIN1, SPINK5, SPRR1A, SPRR1B, SPRR2B, SRM, SRPX2, SSBP2, STK10, SUV39H1, TAGLN, TCF21, TEX30,
TGFB3, THBS1, THBS4, THY1, TJP2, TK1, TMPO, TPM1, TPX2, TSPAN12, TSPAN5, TUBB6, TYMS, U2AF1, UBE2C, UBR7, WDR7, XAF1, ZNF573

Down-regulated or lower (245):
ABI1, ACSL1, ADAMDEC1, ADCY1, AHNAK2, AIM2, AKR1B10, AKR1C1, AKR1C2, AKR1C3, ALDH1A1, AMDHD2, ANKRD10, ANXA1, ARFGAP3, ARG2, ARID4B, ARNT2, ASAH1, ASNS, ASPH, ATF4, ATP6V0E2, ATP6V1D, B4GALT5,
BCL2A1, BEX4, BIK, CADPS2, CAMSAP2, CCL20, CCNB1IP1, CCNG1, CD40, CD44, CD55, CDK14, CEMIP, CFB, CHI3L1, CHN1, CHP1, CKB, COL4A5, CRABP2, CREG1, CRISP3, CRTAP, CSGALNACT1, CTSB,
CTSK, CTSZ, CXCL1, CXCL8, CXCR4, CYP1B1, DDIT4, DEFA5, DHRS3, DIP2C, DKK1, DMXL2, DNASE2, DNM1, DYNC1I1, E2F5, EEF1A2, EFNA5, EIF1AY, ENO2, ENPP2, EPCAM, F5, FAM50A, FGF13,
FIS1, FKBP4, FTH1, FXR1, FZD5, GABBR1, GABRP, GADD45A, GALNT12, GCLC, GCNT3, GDE1, GDF15, GDI2, GEM, GNAS, GPNMB, GPRC5B, GRB10, GRB7, GRIA2, GSE1, GSPT1, GTF2IRD1, GULP1,
HLA-DQA1, HMOX1, HOXB2, HSPA4, IDO1, IFT81, IGF2R, IGFBP6, IRS2, ITGB5, JAG1, KDELR3, KDM5D, KIF1B, KRT19, KRT81, KYNU, LITAF, LTA4H, LTF, LY96, MAGEA12, MAGEA3, MAGEA6, MAN1A1,
MANBA, MAP7, MCTP1, MET, MITF, MLLT11, MS4A1, MXI1, MYO10, MYO1D, NCK1, NELL2, NEU1, NFKBIA, NIPSNAP1, NPC1, NPC2, NRIP1, NTS, NUPR1, OAT, ORAI3, OSBPL10, PCGF2, PDE9A,
PDK4, PDP1, PFKM, PFKP, PGD, PHGDH, PHYH, PIK3CA, PLA2G4A, PLCB1, PLP2, PLPP2, PPFIBP2, PPM1H, PRAME, PRKCA, PRKD3, PRSS8, PTPRF, PXN, PYCR1, QPCT, RARRES1, RCBTB1, REG1A,
RETREG1, RHOQ, RIMS3, RPS4Y1, RTN3, SAV1, SCD, SDCBP, SELENBP1, SERPINA1, SH3BP4, SHMT2, SHTN1, SIK1, SLC12A7, SLC38A6, SLC6A8, SLC7A1, SLC7A11, SLC7A5, SLC7A7, SLCO4A1, SMARCA1, SNX13, SOD2,
SPART, SPOCK1, SPP1, SPRED2, SRD5A1, SSX1, STAP1, STC1, STEAP1, SULT1C2, SUN1, SVIL, SYT17, TACC2, TBC1D16, TBC1D9, TBL1XR1, TGIF1, TGM2, TIPARP, TM4SF20, TMEM135, TMEM158, TNC, TPD52L1,
TPST2, TRIB2, TRIB3, TSC22D1, TTC3, TXNRD1, UBB, VAT1, VEGFA, WBP2, WFDC2, XBP1, XCL1, XPOT, YBX3, YPEL5, ZCCHC14, ZMIZ1, ZNF277, ZNF395
